Gene list: Rucaparib (phosphate)_HS-578T
Species: Homo sapiens
Database: Harmonizome dataset Tahoe Therapeutics Tahoe 100M Perturbation Atlas
Description: Rucaparib (phosphate) perturbation in HS-578T cell line (Tahoe Therapeutics)
Set type: drug perturbation
Association: gene-drug perturbation associations by differential expression of gene following drug perturbation
Measurement: gene expression by RNA-seq

Increased expression (100):
- MT2A (metallothionein 2A)
- GAPDH (glyceraldehyde-3-phosphate dehydrogenase)
- CD44 (CD44 molecule (IN blood group))
- SERPINE1 (serpin family E member 1)
- VEGFA (vascular endothelial growth factor A)
- COL6A3 (collagen type VI alpha 3 chain)
- MYH9 (myosin heavy chain 9)
- FTH1 (ferritin heavy chain 1)
- RPS8 (ribosomal protein S8)
- TRIO (trio Rho guanine nucleotide exchange factor)
- AHNAK (AHNAK nucleoprotein)
- ENO1 (enolase 1)
- PABPC1 (poly(A) binding protein cytoplasmic 1)
- COL1A1 (collagen type I alpha 1 chain)
- ACTG1 (actin gamma 1)
- FN1 (fibronectin 1)
- EXT1 (exostosin glycosyltransferase 1)
- TMSB4X (thymosin beta 4 X-linked)
- FNDC3B (fibronectin type III domain containing 3B)
- CXCL8 (C-X-C motif chemokine ligand 8)
- ALCAM (activated leukocyte cell adhesion molecule)
- CDH13 (cadherin 13)
- RPL35A (ribosomal protein L35a)
- ANXA2 (annexin A2)
- HNRNPA2B1 (heterogeneous nuclear ribonucleoprotein A2/B1)
- HSP90AB1 (heat shock protein 90 alpha family class B member 1)
- KCNMA1 (potassium calcium-activated channel subfamily M alpha 1)
- EEF2 (eukaryotic translation elongation factor 2)
- LGALS1 (galectin 1)
- HLA-B (major histocompatibility complex, class I, B)
- FLNA (filamin A)
- RPL11 (ribosomal protein L11)
- NAV2 (neuron navigator 2)
- RPS6 (ribosomal protein S6)
- PTMA (prothymosin alpha)
- CALR (calreticulin)
- HLA-A (major histocompatibility complex, class I, A)
- CALU (calumenin)
- HSP90B1 (heat shock protein 90 beta family member 1)
- SMAD3 (SMAD family member 3)
- RACK1 (receptor for activated C kinase 1)
- RPL26 (ribosomal protein L26)
- STAT1 (signal transducer and activator of transcription 1)
- BHLHE40 (basic helix-loop-helix family member e40)
- VIM (vimentin)
- ARRDC3 (arrestin domain containing 3)
- B2M (beta-2-microglobulin)
- HIVEP2 (HIVEP zinc finger 2)
- EIF4G2 (eukaryotic translation initiation factor 4 gamma 2)
- ITGA2 (integrin subunit alpha 2)
- PLEC (plectin)
- YBX1 (Y-box binding protein 1)
- ITGA5 (integrin subunit alpha 5)
- RPS12 (ribosomal protein S12)
- SPTBN1 (spectrin beta, non-erythrocytic 1)
- LPP (LIM domain containing preferred translocation partner in lipoma)
- RPL28 (ribosomal protein L28)
- RPL23 (ribosomal protein L23)
- S100A9 (S100 calcium binding protein A9)
- RPS3 (ribosomal protein S3)
- MT1X (metallothionein 1X)
- SPOCK1 (SPARC (osteonectin), cwcv and kazal like domains proteoglycan 1)
- HSPA5 (heat shock protein family A (Hsp70) member 5)
- RPL19 (ribosomal protein L19)
- RPL12 (ribosomal protein L12)
- RPL37A (ribosomal protein L37a)
- RPL5 (ribosomal protein L5)
- RPN1 (ribophorin I)
- RPL7 (ribosomal protein L7)
- MTSS1 (MTSS I-BAR domain containing 1)
- HSP90AA1 (heat shock protein 90 alpha family class A member 1)
- RPL17-C18orf32 (RPL17-C18orf32 readthrough)
- PRELID2 (PRELI domain containing 2)
- EEF1A1 (eukaryotic translation elongation factor 1 alpha 1)
- NAV1 (neuron navigator 1)
- SQSTM1 (sequestosome 1)
- RPL8 (ribosomal protein L8)
- NAP1L1 (nucleosome assembly protein 1 like 1)
- NPM1 (nucleophosmin 1)
- RPL13A (ribosomal protein L13a)
- RUNX1 (RUNX family transcription factor 1)
- RPS2 (ribosomal protein S2)
- RPS19 (ribosomal protein S19)
- RPLP2 (ribosomal protein lateral stalk subunit P2)
- STC1 (stanniocalcin 1)
- NAMPT (nicotinamide phosphoribosyltransferase)
- HSPA8 (heat shock protein family A (Hsp70) member 8)
- TM4SF1 (transmembrane 4 L six family member 1)
- RPL36 (ribosomal protein L36)
- MARCKS (myristoylated alanine rich protein kinase C substrate)
- RPL30 (ribosomal protein L30)
- CANX (calnexin)
- LOXL2 (lysyl oxidase like 2)
- LOC112694756 (uncharaterized LOC112694756)
- SPAG9 (sperm associated antigen 9)
- RPLP0 (ribosomal protein lateral stalk subunit P0)
- CSF1 (colony stimulating factor 1)
- PLOD2 (procollagen-lysine,2-oxoglutarate 5-dioxygenase 2)
- RPS27A (ribosomal protein S27a)
- RASA2 (RAS p21 protein activator 2)

Decreased expression (100):
- COL1A2 (collagen type I alpha 2 chain)
- TIMP3 (TIMP metallopeptidase inhibitor 3)
- LOX (lysyl oxidase)
- TMSB10 (thymosin beta 10)
- ADAMTS6 (ADAM metallopeptidase with thrombospondin type 1 motif 6)
- FBN1 (fibrillin 1)
- F3 (coagulation factor III, tissue factor)
- TRAM1 (translocation associated membrane protein 1)
- EDIL3 (EGF like and discoidin domains 3)
- EGR1 (early growth response 1)
- SPARC (secreted protein acidic and cysteine rich)
- PSD3 (pleckstrin and Sec7 domain containing 3)
- COPA (coat protein complex I subunit alpha)
- SQLE (squalene epoxidase)
- TMEM158 (transmembrane protein 158)
- COPB2 (coat protein complex I subunit beta 2)
- SCD (stearoyl-CoA desaturase)
- TAPBP (TAP binding protein)
- DPYD (dihydropyrimidine dehydrogenase)
- ENO2 (enolase 2)
- COL6A1 (collagen type VI alpha 1 chain)
- TMEM165 (transmembrane protein 165)
- DDX17 (DEAD-box helicase 17)
- CYB5R3 (cytochrome b5 reductase 3)
- MYADM (myeloid associated differentiation marker)
- HYOU1 (hypoxia up-regulated 1)
- ATM (ATM serine/threonine kinase)
- CA12 (carbonic anhydrase 12)
- SLC39A14 (solute carrier family 39 member 14)
- SRP54 (signal recognition particle 54)
- IL6 (interleukin 6)
- SEC24A (SEC24 homolog A, COPII component)
- MRPS6 (mitochondrial ribosomal protein S6)
- WASF2 (WASP family member 2)
- IGFBP3 (insulin like growth factor binding protein 3)
- KCTD9 (potassium channel tetramerization domain containing 9)
- TPM4 (tropomyosin 4)
- SEMA5A (semaphorin 5A)
- ADAM9 (ADAM metallopeptidase domain 9)
- FOSB (FosB proto-oncogene, AP-1 transcription factor subunit)
- SPDYA (speedy/RINGO cell cycle regulator family member A)
- SYVN1 (synoviolin 1)
- TAOK1 (TAO kinase 1)
- GARS1 (glycyl-tRNA synthetase 1)
- SLC38A2 (solute carrier family 38 member 2)
- LDHA (lactate dehydrogenase A)
- SLC25A36 (solute carrier family 25 member 36)
- SKIC3 (SKI3 subunit of superkiller complex)
- ABCA1 (ATP binding cassette subfamily A member 1)
- CREB3L2 (cAMP responsive element binding protein 3 like 2)
- HMCN1 (hemicentin 1)
- TMEM41B (transmembrane protein 41B)
- CNOT2 (CCR4-NOT transcription complex subunit 2)
- DNAJB9 (DnaJ heat shock protein family (Hsp40) member B9)
- GJA1 (gap junction protein alpha 1)
- HYCC1 (hyccin PI4KA lipid kinase complex subunit 1)
- IFIT2 (interferon induced protein with tetratricopeptide repeats 2)
- CLMP (CXADR like cell adhesion molecule)
- CALCOCO2 (calcium binding and coiled-coil domain 2)
- NGLY1 (N-glycanase 1)
- EHD2 (EH domain containing 2)
- TNPO1 (transportin 1)
- NPEPPS (aminopeptidase puromycin sensitive)
- ITGB3 (integrin subunit beta 3)
- POSTN (periostin)
- TES (testin LIM domain protein)
- AGO3 (argonaute RISC catalytic component 3)
- BLTP2 (bridge-like lipid transfer protein family member 2)
- PHLDA1 (pleckstrin homology like domain family A member 1)
- SERINC3 (serine incorporator 3)
- PPIL4 (peptidylprolyl isomerase like 4)
- RAB5A (RAB5A, member RAS oncogene family)
- SULF1 (sulfatase 1)
- NKTR (natural killer cell triggering receptor)
- SPCS2 (signal peptidase complex subunit 2)
- LMAN1 (lectin, mannose binding 1)
- SREK1 (splicing regulatory glutamic acid and lysine rich protein 1)
- RIC1 (RIC1 partner of RAB6A GEF complex)
- UGDH (UDP-glucose 6-dehydrogenase)
- ZCCHC7 (zinc finger CCHC-type containing 7)
- GLG1 (golgi glycoprotein 1)
- SRPRA (SRP receptor subunit alpha)
- HSPA9 (heat shock protein family A (Hsp70) member 9)
- RNF11 (ring finger protein 11)
- EVI5 (ecotropic viral integration site 5)
- FAM162A (family with sequence similarity 162 member A)
- ALKBH5 (alkB homolog 5, RNA demethylase)
- HMGCS1 (3-hydroxy-3-methylglutaryl-CoA synthase 1)
- RNF145 (ring finger protein 145)
- HACE1 (HECT domain and ankyrin repeat containing E3 ubiquitin protein ligase 1)
- APAF1 (apoptotic peptidase activating factor 1)
- USP37 (ubiquitin specific peptidase 37)
- TMEM67 (transmembrane protein 67)
- IBTK (inhibitor of Bruton tyrosine kinase)
- PTGIS (prostaglandin I2 synthase)
- DHX36 (DEAH-box helicase 36)
- CSGALNACT1 (chondroitin sulfate N-acetylgalactosaminyltransferase 1)
- AHI1 (Abelson helper integration site 1)
- VIRMA (vir like m6A methyltransferase associated)
- SERP1 (stress associated endoplasmic reticulum protein 1)
